# CPC018 HEPG2 6H-vorinostat-10.0

Organism: Homo sapiens
Source: Enrichr library LINCS L1000 Chem Pert
Set type: genes differentially expressed after treatment with a drug or compound
Resource: https://clue.io/

Up-regulated or higher (124):
- MELK (maternal embryonic leucine zipper kinase)
- KATNA1 (katanin catalytic subunit A1)
- PNLIPRP2 (pancreatic lipase related protein 2 (gene/pseudogene))
- BAX (BCL2 associated X, apoptosis regulator)
- EPS8L1 (EPS8 signaling adaptor L1)
- CRH (corticotropin releasing hormone)
- HSPH1 (heat shock protein family H (Hsp110) member 1)
- CACNA1D (calcium voltage-gated channel subunit alpha1 D)
- LIN7A (lin-7 cell polarity scaffold A)
- ALAS1 (5'-aminolevulinate synthase 1)
- ZSCAN5A (zinc finger and SCAN domain containing 5A)
- PHGDH (phosphoglycerate dehydrogenase)
- BCL6 (BCL6 transcription repressor)
- EIF4B (eukaryotic translation initiation factor 4B)
- HTR5A (5-hydroxytryptamine receptor 5A)
- CCNA1 (cyclin A1)
- C1QB (complement C1q B chain)
- DNAH3 (dynein axonemal heavy chain 3)
- CFH (complement factor H)
- CLASP2 (cytoplasmic linker associated protein 2)
- DLGAP1 (DLG associated protein 1)
- GHR (growth hormone receptor)
- NFIB (nuclear factor I B)
- PCK2 (phosphoenolpyruvate carboxykinase 2, mitochondrial)
- DHRS12 (dehydrogenase/reductase 12)
- PRDX4 (peroxiredoxin 4)
- RREB1 (ras responsive element binding protein 1)
- CALCRL (calcitonin receptor like receptor)
- GTF2H3 (general transcription factor IIH subunit 3)
- ST3GAL6 (ST3 beta-galactoside alpha-2,3-sialyltransferase 6)
- CA12 (carbonic anhydrase 12)
- EDNRA (endothelin receptor type A)
- CA5BP1 (carbonic anhydrase 5B pseudogene 1)
- CORO1A (coronin 1A)
- C3orf36 (chromosome 3 putative open reading frame 36)
- PMPCA (peptidase, mitochondrial processing subunit alpha)
- RARB (retinoic acid receptor beta)
- C1QA (complement C1q A chain)
- NR0B1 (nuclear receptor subfamily 0 group B member 1)
- THRA (thyroid hormone receptor alpha)
- C2orf72 (chromosome 2 open reading frame 72)
- CRYGC (crystallin gamma C)
- ITGB3 (integrin subunit beta 3)
- FKBP6 (FKBP prolyl isomerase family member 6 (inactive))
- DNTTIP2 (deoxynucleotidyltransferase terminal interacting protein 2)
- ARG2 (arginase 2)
- ZNF862 (zinc finger protein 862)
- CCNA2 (cyclin A2)
- CHMP6 (charged multivesicular body protein 6)
- CCND2 (cyclin D2)
- MXI1 (MAX interactor 1, dimerization protein)
- ARHGAP11A (Rho GTPase activating protein 11A)
- COL18A1 (collagen type XVIII alpha 1 chain)
- PTK2B (protein tyrosine kinase 2 beta)
- REEP4 (receptor accessory protein 4)
- AHCYL2 (adenosylhomocysteinase like 2)
- DCLK1 (doublecortin like kinase 1)
- ISOC1 (isochorismatase domain containing 1)
- IVNS1ABP (influenza virus NS1A binding protein)
- VWA7 (von Willebrand factor A domain containing 7)
- AKR1C2 (aldo-keto reductase family 1 member C2)
- AKAP13 (A-kinase anchoring protein 13)
- CIB2 (calcium and integrin binding family member 2)
- FRS2 (fibroblast growth factor receptor substrate 2)
- FAM182B (family with sequence similarity 182 member B)
- HESX1 (HESX homeobox 1)
- GADD45A (growth arrest and DNA damage inducible alpha)
- PAGR1 (PAXIP1 associated glutamate rich protein 1)
- HADHA (hydroxyacyl-CoA dehydrogenase trifunctional multienzyme complex subunit alpha)
- ABR (ABR activator of RhoGEF and GTPase)
- CAT (catalase)
- ZSWIM1 (zinc finger SWIM-type containing 1)
- BIRC2 (baculoviral IAP repeat containing 2)
- C1orf35 (chromosome 1 open reading frame 35)
- ZNF821 (zinc finger protein 821)
- C5 (complement C5)
- BLNK (B cell linker)
- SLC5A6 (solute carrier family 5 member 6)
- NPEPL1 (aminopeptidase like 1)
- ARHGAP28 (Rho GTPase activating protein 28)
- CREG1 (cellular repressor of E1A stimulated genes 1)
- EMG1 (EMG1 N1-specific pseudouridine methyltransferase)
- CAPN9 (calpain 9)
- TCF20 (transcription factor 20)
- DHRS7 (dehydrogenase/reductase 7)
- C2CD2L (C2CD2 like)
- FOXC2 (forkhead box C2)
- H2BC8 (H2B clustered histone 8)
- NR2F6 (nuclear receptor subfamily 2 group F member 6)
- LAMA3 (laminin subunit alpha 3)
- TEDC2 (tubulin epsilon and delta complex 2)
- ETV2 (ETS variant transcription factor 2)
- ALG8 (ALG8 alpha-1,3-glucosyltransferase)
- ZNF91 (zinc finger protein 91)
- ELP4 (elongator acetyltransferase complex subunit 4)
- RPA1 (replication protein A1)
- ACAT2 (acetyl-CoA acetyltransferase 2)
- AAK1 (AP2 associated kinase 1)
- CXCL3 (C-X-C motif chemokine ligand 3)
- FSHB (follicle stimulating hormone subunit beta)
- DNMT3L (DNA methyltransferase 3 like)
- HS2ST1 (heparan sulfate 2-O-sulfotransferase 1)
- ZNF451 (zinc finger protein 451)
- RASA1 (RAS p21 protein activator 1)
- BLOC1S1 (biogenesis of lysosomal organelles complex 1 subunit 1)
- DNAJB2 (DnaJ heat shock protein family (Hsp40) member B2)
- FBXO24 (F-box protein 24)
- PSMD9 (proteasome 26S subunit, non-ATPase 9)
- MRM1 (mitochondrial rRNA methyltransferase 1)
- CLEC16A (C-type lectin domain containing 16A)
- LHX1 (LIM homeobox 1)
- CDS2 (CDP-diacylglycerol synthase 2)
- PLS1 (plastin 1)
- H2AX (H2A.X variant histone)
- ZNF586 (zinc finger protein 586)
- NUDCD3 (NudC domain containing 3)
- APBA1 (amyloid beta precursor protein binding family A member 1)
- APOE (apolipoprotein E)
- DKK3 (dickkopf Wnt signaling pathway inhibitor 3)
- NR0B2 (nuclear receptor subfamily 0 group B member 2)
- STX1A (syntaxin 1A)
- BHMT2 (betaine--homocysteine S-methyltransferase 2)
- CCKBR (cholecystokinin B receptor)
- BNIP3 (BCL2 interacting protein 3)

Down-regulated or lower (91):
OR10J1, FBLN1, SH3BP5, GABRR2, ACTR5, LPGAT1, EBP, EP300, FPGT, DOCK9, CAND2, VCL, HMOX1, ATG3, AP2S1, CCNC, PUM2, BCAT2, CLN3, ACTR2, RFX5, BAG3, IER3IP1, RPAP1, HRC,
B3GALT1, HBB, DMAC2L, METRN, IFRD1, CHML, ARHGEF7, LDB3, BMP4, HFE, ADSL, ARHGAP25, BBIP1, FAM149B1, PAN2, DPYSL4, ARHGAP33, H3C11, MYO1F, ANKRD12, ABCE1, AKR1C1, ARID5B, ALX3, JMJD6,
P3H2, IFT81, APOA1, TUBB6, CYFIP2, CD55, EXOSC4, ASGR1, CRB1, NRP1, USP14, AP1M2, CLCNKB, CUL9, CDHR1, ADAMTS8, CTRL, CACNB1, PRKCI, FGA, CASP3, CAND1, CCDC81, C2CD2, FXYD7,
NPRL3, CD81, OR1A1, CASKIN2, TMCO1, CDK5RAP3, NUSAP1, ERLIN1, ACSBG1, NOC2L, STAT5B, BAHCC1, ARID4B, TOP2A, CACNA1I, ARID3B
